# LJP005 MCF7 3H-tozasertib-10

Organism: Homo sapiens
Source: Enrichr library LINCS L1000 Chem Pert
Set type: genes differentially expressed after treatment with a drug or compound
Resource: https://clue.io/

Up-regulated or higher (43):
- CLIC4 (CLIC family member 4)
- RUBCNL (rubicon like autophagy enhancer)
- FABP7 (fatty acid binding protein 7)
- CD59 (CD59 molecule (CD59 blood group))
- PRSS2 (serine protease 2)
- CALCA (calcitonin related polypeptide alpha)
- MT1HL1 (metallothionein 1H like 1)
- TMSB15A (thymosin beta 15A)
- ME2 (malic enzyme 2)
- SCRG1 (stimulator of chondrogenesis 1)
- MT1F (metallothionein 1F)
- ENPP2 (ectonucleotide pyrophosphatase/phosphodiesterase 2)
- PPIF (peptidylprolyl isomerase F)
- MT1X (metallothionein 1X)
- FYN (FYN proto-oncogene, Src family tyrosine kinase)
- CRYAB (crystallin alpha B)
- HBB (hemoglobin subunit beta)
- BEX1 (brain expressed X-linked 1)
- PF4 (platelet factor 4)
- OXTR (oxytocin receptor)
- RELB (RELB proto-oncogene, NF-kB subunit)
- PPBP (pro-platelet basic protein)
- CCL18 (C-C motif chemokine ligand 18)
- ALCAM (activated leukocyte cell adhesion molecule)
- NPY1R (neuropeptide Y receptor Y1)
- GREB1 (growth regulating estrogen receptor binding 1)
- MT1E (metallothionein 1E)
- TSPYL5 (TSPY like 5)
- UCHL1 (ubiquitin C-terminal hydrolase L1)
- CXCL5 (C-X-C motif chemokine ligand 5)
- TIAM1 (TIAM Rac1 associated GEF 1)
- ARHGEF2 (Rho/Rac guanine nucleotide exchange factor 2)
- NIBAN1 (niban apoptosis regulator 1)
- MT1G (metallothionein 1G)
- AQP1 (aquaporin 1 (Colton blood group))
- ABAT (4-aminobutyrate aminotransferase)
- CADM1 (cell adhesion molecule 1)
- SPARC (secreted protein acidic and cysteine rich)
- MT1H (metallothionein 1H)
- CTSB (cathepsin B)
- COBL (cordon-bleu WH2 repeat protein)
- SORBS3 (sorbin and SH3 domain containing 3)
- CLU (clusterin)

Down-regulated or lower (67):
- ACTG2 (actin gamma 2, smooth muscle)
- ADORA2B (adenosine A2b receptor)
- ALDH3A2 (aldehyde dehydrogenase 3 family member A2)
- AMIGO2 (adhesion molecule with Ig like domain 2)
- CALM1 (calmodulin 1)
- CCN1 (cellular communication network factor 1)
- CELF2 (CUGBP Elav-like family member 2)
- CSTA (cystatin A)
- CXADR (CXADR cell adhesion molecule)
- DACH1 (dachshund family transcription factor 1)
- DDB2 (damage specific DNA binding protein 2)
- DEGS1 (delta 4-desaturase, sphingolipid 1)
- DERA (deoxyribose-phosphate aldolase)
- DKK3 (dickkopf Wnt signaling pathway inhibitor 3)
- DUSP6 (dual specificity phosphatase 6)
- EGR1 (early growth response 1)
- ENC1 (ectodermal-neural cortex 1)
- FOS (Fos proto-oncogene, AP-1 transcription factor subunit)
- FOSB (FosB proto-oncogene, AP-1 transcription factor subunit)
- GDF15 (growth differentiation factor 15)
- GULP1 (GULP PTB domain containing engulfment adaptor 1)
- HNMT (histamine N-methyltransferase)
- IARS2 (isoleucyl-tRNA synthetase 2, mitochondrial)
- IFI44 (interferon induced protein 44)
- IFI44L (interferon induced protein 44 like)
- IGL (immunoglobulin lambda locus)
- MAFF (MAF bZIP transcription factor F)
- MAN1C1 (mannosidase alpha class 1C member 1)
- MBOAT7 (membrane bound acylglycerophosphatidylinositol O-acyltransferase MBOAT7)
- MEIS2 (Meis homeobox 2)
- MTA1 (metastasis associated 1)
- NID1 (nidogen 1)
- NVL (nuclear VCP like)
- OAS3 (2'-5'-oligoadenylate synthetase 3)
- PBX3 (PBX homeobox 3)
- PDGFA (platelet derived growth factor subunit A)
- PDGFRA (platelet derived growth factor receptor alpha)
- PDLIM3 (PDZ and LIM domain 3)
- PDZRN3 (PDZ domain containing ring finger 3)
- PHLDA2 (pleckstrin homology like domain family A member 2)
- PIEZO1 (piezo type mechanosensitive ion channel component 1 (Er blood group))
- PLN (phospholamban)
- PLOD3 (procollagen-lysine,2-oxoglutarate 5-dioxygenase 3)
- PMP22 (peripheral myelin protein 22)
- PPP2R5E (protein phosphatase 2 regulatory subunit B'epsilon)
- RHOB (ras homolog family member B)
- RHOBTB3 (Rho related BTB domain containing 3)
- RND3 (Rho family GTPase 3)
- RPIA (ribose 5-phosphate isomerase A)
- S100A8 (S100 calcium binding protein A8)
- SCGB2A1 (secretoglobin family 2A member 1)
- SDC1 (syndecan 1)
- SEMA3C (semaphorin 3C)
- SET (SET nuclear proto-oncogene)
- SFN (stratifin)
- SHB (SH2 domain containing adaptor protein B)
- SLC27A3 (solute carrier family 27 member 3)
- SPRED2 (sprouty related EVH1 domain containing 2)
- SULF1 (sulfatase 1)
- SYBU (syntabulin)
- TFRC (transferrin receptor)
- TGFB1 (transforming growth factor beta 1)
- TLR4 (toll like receptor 4)
- TOB1 (transducer of ERBB2, 1)
- TOX3 (TOX high mobility group box family member 3)
- TSPAN12 (tetraspanin 12)
- YWHAE (tyrosine 3-monooxygenase/tryptophan 5-monooxygenase activation protein epsilon)
